Organism: Homo sapiens
Source: Harmonizome dataset LINCS L1000 CMAP Signatures of Differentially Expressed Genes for Small Molecules
Set type: small molecule perturbation
Association: gene-small molecule associations by differential expression of gene following small molecule perturbation
Measurement: gene expression by L1000 assay

Increased expression (21):
- 1060P11.3
- AMIGO2 (adhesion molecule with Ig like domain 2)
- ANXA1 (annexin A1)
- CALM3 (calmodulin 3)
- CSTA (cystatin A)
- CX3CR1 (C-X3-C motif chemokine receptor 1)
- DLK1 (delta like non-canonical Notch ligand 1)
- FBN2 (fibrillin 2)
- HSPA2 (heat shock protein family A (Hsp70) member 2)
- IPO13 (importin 13)
- KCNMA1 (potassium calcium-activated channel subfamily M alpha 1)
- KRT14 (keratin 14)
- LTB (lymphotoxin beta)
- LTBP1 (latent transforming growth factor beta binding protein 1)
- NPRL2 (NPR2 like, GATOR1 complex subunit)
- PLCB3 (phospholipase C beta 3)
- SHB (SH2 domain containing adaptor protein B)
- SLC2A5 (solute carrier family 2 member 5)
- SQLE (squalene epoxidase)
- TNS3 (tensin 3)
- ZNF395 (zinc finger protein 395)

Decreased expression (19):
- CD55 (CD55 molecule (Cromer blood group))
- KLF6 (KLF transcription factor 6)
- NNMT (nicotinamide N-methyltransferase)
- LXN (latexin)
- TM4SF1 (transmembrane 4 L six family member 1)
- CLCA4 (chloride channel accessory 4)
- SOAT1 (sterol O-acyltransferase 1)
- PSPH (phosphoserine phosphatase)
- ATP1B3 (ATPase Na+/K+ transporting subunit beta 3)
- HTATIP2 (HIV-1 Tat interactive protein 2)
- UGCG (UDP-glucose ceramide glucosyltransferase)
- STOM (stomatin)
- FAIM (Fas apoptotic inhibitory molecule)
- SRPX (sushi repeat containing protein X-linked)
- MDFIC (MyoD family inhibitor domain containing)
- CDC42 (cell division cycle 42)
- ALCAM (activated leukocyte cell adhesion molecule)
- CAST (calpastatin)
- SPP1 (secreted phosphoprotein 1)

Gene set: BRD-K73290745_-666_A375_6.0_h_10.0_um
